Gene list: CRCGN015_MCF10A.WT.HP_24H:F22
Species: Homo sapiens
Database: Harmonizome dataset Carcinogenome Chemical Perturbation Carcinogenicity Signatures
Description: 1h-1,2,3-benzotriazole 100.82 um perturbation at 24 h in MCF10A.WT.HP (Carcinogenome)
Set type: small molecule perturbation
Association: gene-small molecule perturbation associations by differential expression of gene following small molecule perturbation
Measurement: gene expression by L1000 assay

Increased expression (11):
AGR2 ADO KDM5A SLC25A13 COMP RELB CXCR4 ACAA1 COQ8A POMZP3 NRBF2

Decreased expression (8):
DNAJA3, GDF15, HMG20B, SCYL3, HSPA8, NPDC1, CRK, CNDP2
